Set: CPC006 SKM1 6H-BRD-K56343971-10.0
Species: Homo sapiens
Database: Enrichr library LINCS L1000 Chem Pert
Set type: genes differentially expressed after treatment with a drug or compound
Resource: https://clue.io/

Up-regulated or higher (98):
ABCD3, ACTB, ADAM22, ADH5, ADRA2A, ADRA2B, AFF1, AKAP13, ALG12, ARFRP1, ASRGL1, ATF4, BCAP29, BNIP3, BRAP, BTBD2, C2CD5, C6orf62, CA14, CA4, CAST, CCND2, CCR9, CCT8L2, CCZ1,
CD33, CDC27, CDH3, CENPN, COL8A2, COX7A2, COX7B, CYP2W1, CYP3A43, DNAH9, DUT, EGFR, EPHX2, EPOR, FBXO9, GAA, GPD2, GPER1, GRID2, GRM5, HDAC6, HEMK1, HNRNPA3, HRC, HYAL4,
IFNA2, IL13RA1, INTS9, ISYNA1, JUN, KLK13, MAIP1, MKNK1, NCR1, NEU2, NFX1, NPHP4, OXSM, PGM1, PITX3, PKLR, PLCB3, POLR2I, PPARG, PPP1R12B, RAB11FIP2, RBM15B, REEP4, REX1BD, RRP8,
SMYD3, SNCA, SOX11, TJP1, TRIM13, UBQLN2, WNT7A, WSB2, ZNF783, ZNF787, ZNF79, ZNF93, ZNHIT1, ZNHIT2, ZNHIT3, ZNHIT6, ZNRF4, ZPBP, ZRSR2, ZSCAN12, ZSCAN16, ZYX, ZZEF1

Down-regulated or lower (50):
- ZNF83 (zinc finger protein 83)
- CDC16 (cell division cycle 16)
- FAM120A (family with sequence similarity 120 member A)
- ANKRD36BP2 (ankyrin repeat domain 36B pseudogene 2)
- AKR1C3 (aldo-keto reductase family 1 member C3)
- AKAP13 (A-kinase anchoring protein 13)
- GOSR1 (golgi SNAP receptor complex member 1)
- HSPH1 (heat shock protein family H (Hsp110) member 1)
- MAPK13 (mitogen-activated protein kinase 13)
- ADAMTS7 (ADAM metallopeptidase with thrombospondin type 1 motif 7)
- SLC2A6 (solute carrier family 2 member 6)
- CENPC (centromere protein C)
- ZNF586 (zinc finger protein 586)
- ADGRE5 (adhesion G protein-coupled receptor E5)
- AKR1C1 (aldo-keto reductase family 1 member C1)
- ATP1A1 (ATPase Na+/K+ transporting subunit alpha 1)
- MELK (maternal embryonic leucine zipper kinase)
- NR4A2 (nuclear receptor subfamily 4 group A member 2)
- BDH2 (3-hydroxybutyrate dehydrogenase 2)
- NREP (neuronal regeneration related protein)
- EXOSC5 (exosome component 5)
- IMPG1 (interphotoreceptor matrix proteoglycan 1)
- ANKRA2 (ankyrin repeat family A member 2)
- PTMA (prothymosin alpha)
- EAF2 (ELL associated factor 2)
- EDDM3B (epididymal protein 3B)
- STAMBP (STAM binding protein)
- BSPRY (B-box and SPRY domain containing)
- CNOT6 (CCR4-NOT transcription complex subunit 6)
- ERLIN1 (ER lipid raft associated 1)
- AGL (amylo-alpha-1,6-glucosidase and 4-alpha-glucanotransferase)
- CALU (calumenin)
- CAPN6 (calpain 6)
- B3GALT1 (beta-1,3-galactosyltransferase 1)
- CRIPT (CXXC repeat containing interactor of PDZ3 domain)
- BCKDHB (branched chain keto acid dehydrogenase E1 subunit beta)
- TAX1BP1 (Tax1 binding protein 1)
- ABCE1 (ATP binding cassette subfamily E member 1)
- KCNJ12 (potassium inwardly rectifying channel subfamily J member 12)
- HFE (homeostatic iron regulator)
- DPF2 (double PHD fingers 2)
- ENOPH1 (enolase-phosphatase 1)
- BIRC5 (baculoviral IAP repeat containing 5)
- ALDH3A2 (aldehyde dehydrogenase 3 family member A2)
- EML3 (EMAP like 3)
- GRK3 (G protein-coupled receptor kinase 3)
- CORO1A (coronin 1A)
- MTERF3 (mitochondrial transcription termination factor 3)
- CEP290 (centrosomal protein 290)
- PNMA2 (PNMA family member 2)
